# Nerve Unravel Aspects Schwann GSE90711 3

Organism: Homo sapiens
Source: Enrichr library RNAseq Automatic GEO Signatures Human
Set type: genes differentially expressed between conditions of a GEO RNA-seq study

Up-regulated or higher (250):
NOMO1, COL1A2, TMEM47, ABI3BP, PYGB, IFNWP19, TP53I11, PRAF2, CDK2AP1, PPIC, YIPF2, MEDAG, HSPA5, RCN3, SLC39A7, SEC31A, COL5A2, NNT, KCNMA1, MGAT2, ITGA5, OCRL, P3H3, RPSAP53, COL6A2,
PDIA6, INHBA, IGFBP3, NOMO2, ACO1, GFPT1, ARSB, VEGFC, ADAM9, REXO2, SDC2, SLC6A9, CCDC80, CD248, CLTC, FKBP14, AFAP1, COL6A1, YARS1, SLC7A1, FARP1, SEC61A1, SLC7A11, MMP16, FNDC3B,
TTYH3, PDE3A, LMAN1, EXT1, GBE1, COPA, SLC38A1, PSD3, SYNJ2, IGF2R, ADAMTS2, CDH11, MYL12A, TMEM214, LRRC32, PPP1R14B, SLC16A1, KDELR3, SCN8A, ITGB1P1, PSAT1, ICMT, RRBP1, METAP1, DPP3,
DSTN, CCT5, CRABP2, ACTA2, AC016708.2, SH3BP4, MICAL2, ALDH1L2, HIVEP1, G6PD, PRDX4, ALDH18A1, NARS1, SERPINH1, FLNA, DDR2, PFN1, SRXN1, SURF4, TPM1, MYDGF, TMEM263, SEC23A, TUSC3, ELOVL6,
LIMA1, PLOD2, SEPTIN11, TPM2, LAMA1, DBN1, SLC31A1, COPB1, PRRX1, SYNE1, PERP, FGD1, MACF1, TAGLN, LARP6, TXNDC5, TSPO, ITGA11, P3H4, GLI2, ITGBL1, EFR3A, TMED3, COL11A1, LAMC1,
KDELR1, TNC, TMEM200A, COL1A1, AP2S1, ATP2B1, LAPTM4B, ENAH, OSMR, MARS1, BFAR, CREB3L1, CMKLR2, XXYLT1, FSTL1, YIF1A, SHMT2, MCU, IL20RB, KDELR2, FN1, ACTN1, PMM2, SARS1, YIPF5,
FAT1, CTIF, CDR2, CALD1, TPBG, POSTN, ADAMTS12, ACSL4, COL6A3, PCOLCE2, COL3A1, RCN1, PDLIM7, PRKDC, PDIA3, DNAJC10, MRC2, CNN2, F2R, HIF1A, NUCB2, ROBO1, NME2, SLC52A2, CLIC1,
FKBP10, PROCR, TOR1A, VASP, CD109, MYH9, TMED9, EFEMP2, MAGED1, CD276, ARPC2, PTGIS, ZBED6, P4HB, MAP1A, FHL2, P3H1, ABCC1, GOT1, PGM3, TRAF3, PKM, ITGB1, TMTC3, EIF4EBP1,
CACNA2D1, CALU, TGFBI, CKAP4, EHD2, SLC1A1, TNPO1, PGAM1, BGN, ASNS, COPG1, PXDN, PGD, THBS2, SEMA3C, UGDH, MSRB3, GPR176, GANAB, NPTN, SEC24D, NUPR1, CHPF2, LOX, BCAT1,
TRAM2, SPATS2, COPB2, ASCC3, OSTC, PPIB, LOXL2, PYCR1, TPM4, COL8A1, MYOF, MCFD2, UGGT1, GLRX5, CALR, HM13, THSD4, DCBLD2, IARS1, NTN4, ACLY, P4HA2, PHGDH, GARS1, FBN1

Down-regulated or lower (250):
ABCA2, ABCC8, ADAMTS9, ADAP1, AFAP1L2, AIF1L, ALAD, ALDH1A1, ALDH6A1, AMIGO1, AMY2B, ANGPTL7, ANK3, ANKS1A, AQP1, ARHGAP19, ARHGAP39, ARHGEF10, ARHGEF37, ARRDC4, ARVCF, ATP10B, ATP1A2, ATP6V0E2, ATP8A1,
AZGP1, B3GAT1, B4GALNT4, BBS2, BCAS1, BCL2, BMP8B, CAB39L, CADM3, CADM4, CASKIN2, CAT, CBX7, CCDC9B, CCL14, CD74, CD9, CDH7, CDKN1B, CDKN1C, CELSR2, CHKA, CHL1, CLK1, CLMN,
CNP, COL28A1, CTXND1, CYP27A1, CYP2J2, DNAJB2, DRP2, DTX4, ECRG4, EGFL8, EMP2, ENGASE, ENHO, EPB41L2, ERBB2, ERBB3, EZH1, FA2H, FAHD2B, FAM53B, FAXDC2, FEZ1, FGFBP2, FHL5, FN3K,
FOS, FOSB, FXYD1, FXYD3, GAB1, GALNT17, GAS2L3, GATM, GIMAP6, GLDN, GLUL, GPC3, GPIHBP1, GPM6B, GPR155, GPR37L1, GPRC5B, GRAP2, GSTM2, HCN1, HDAC11, HEPN1, HLA-DRA, HSPA12A, IGSF11,
IGSF8, IL34, IL3RA, INF2, IQGAP2, IQSEC1, ITGB4, ITGB8, ITPK1, ITPKB, ITPRID2, IZUMO4, JMJD7-PLA2G4B, KAT2B, KCNK12, KCTD12, KL, KLHL32, LGI4, LHPP, LIMS2, LMBRD1, LMTK1, LRRC4C, LTBP4,
LYRM9, MAG, MAL, MAN2A2, MAP3K11, MBP, MEGF9, MGAT3, MIA, MICAL3, MLLT6, MME, MPZ, MPZL2, MTURN, MTUS1, MVB12B, MYEF2, MYO15B, NCAM1, NCMAP, NCOA1, NDRG1, NDRG2, NEIL1,
NLGN4X, NPIPB5, NPNT, NRBP2, NRXN1, NUDT3, OR6B2, OR7E14P, OR7E47P, PACS2, PAIP2B, PAQR6, PCBP4, PCDHB15, PDZD2, PDZD4, PER1, PIK3R1, PLAAT3, PLD6, PLEKHA4, PLEKHA7, PLEKHB1, PLEKHG3, PLLP,
PLP1, PLXNB3, PMP2, PMP22, PNPLA7, POU3F1, PPP1R16B, PPP1R1A, PRIMA1, PRX, PTBP2, QKI, RAB40B, RASGEF1A, RASSF4, RGS11, RGS6, RMND5A, RNF103, RNF13, RNF130, RNF157, RPL9P8, RPS6KA5, S100B,
SACK1F, SAMHD1, SCN7A, SDC3, SECISBP2L, SELENOP, SEMA3B, SEMA4C, SEMA4D, SH3GLB2, SH3TC2, SHC4, SLC25A29, SLIT2, SNTA1, SORBS1, SORCS1, SOX13, SOX2, SOX6, SOX8, SPARCL1, SPATA13, SPATA6, SPTBN5,
SRSF5, ST6GALNAC1, ST6GALNAC2, STARD9, STK11IP, STON1, STUM, SVIP, TGIF2, THSD7A, TIE1, TLE1, TMC7, TMEM132C, TMEM198B, TMOD2, TNFRSF1B, TNFRSF25, TOM1L2, TRPV3, TXNIP, UGT8, USP6NL, VAMP2, ZMAT1

Study: GSE90711
